Organism: Homo sapiens
Source: Harmonizome dataset CM4AI KOLF21J CRISPRi Gene Perturbation Atlas
Set type: gene perturbation
Association: gene-gene perturbation associations by differential expression of gene A following perturbation of gene B
Measurement: gene expression by RNA-seq

Increased expression (215):
ITK, FGL1, PCDHB6, OR5K1, GPR151, SOX18, PGBDF, SKOR1, LRRC56, MUC5B, PRICKLE4, OR52H1, COLEC10, MTNR1B, KLHL33, ATP13A5, DNMT3L, HBA2, CD274, MYO7B, SLC6A7, CDH5, DSG3, PDE7B, KHDC3L,
NEUROG3, COPZ2, VSX1, TAS2R19, LGALS2, SP9, HES2, DDX53, MS4A18, NDST4, NCKAP1L, PAX8, PAX6, FETUB, DMRTC1B, SULT1A4, OLFM4, TRIM77, CYP4F12, SFTPB, FAM81B, CATSPERT, VXN, TAFA3, CIROP,
SPATA46, AJM1, CCN6, LORICRIN, YIPF7, C20orf202, CFAP206, ODAPH, H2AC1, CIROZ, OR56B2, SPEGNB, PRR20G, FAM240A, LINC02268, CD8B2, GNG5B, ARMH2, SLC1A7, CYP4F8, LYLDT1, MYH13, IL5, DNASE2B, SCRT1,
SIM2, CATSPER3, DSG1, CHRD, KLRF1, BARX2, PTH, OR52E6, GATA6, RNF183, TUBA4B, FAM107A, PCDHGC4, ASIC3, GPR85, OR2D3, TNFRSF14, ZSCAN4, TAF7L, CDH19, CCDC27, FOXE1, P2RY13, SERPINA6, TEKT5,
PPP1R14D, KCNF1, PKDREJ, JSRP1, FOXE3, GP5, CLRN2, CXCR4, C11orf91, TIGD3, TAS2R50, EMX2, HRCT1, P2RX6, KLK15, SH2D1A, TRIM7, KCNA2, ETV3L, NPY2R, C22orf31, GALNTL5, OR52N4, PSG3, CTSF,
SIGLEC11, PCDHA13, EGR4, CHRNA1, LRRC15, SLCO2B1, ITGB7, ANKRD55, GFRAL, CRTAM, SPTBN5, ZNF366, LRRC74B, LRRC31, GRAP2, SULT1C3, APOL1, TOPAZ1, CLCA1, CARNS1, ACSM4, ALOX5AP, C9orf57, TMEM156, MMP13,
CHRDL2, IL17D, ZC2HC1B, OR9K2, SSX3, GREM1, SPNS3, GABRA1, KCTD4, SCRG1, GPR135, DND1, H4C5, PI4K2B, TBC1D16, HRH4, GMFG, CXCR2, SLC25A46, DDX47, FANCI, CDH15, LARP6, SCAMP1, NUP85,
MYO7A, H4C13, TIGAR, FGF14, POC5, CARMIL1, LHX6, MGRN1, GATAD1, CYP19A1, SAMD10, UPB1, SLC5A8, ANO8, OR56A3, PTPRT, SEPTIN10, SMYD3, RPL38, BCKDK, SNPH, ANKRD49, REV3L, MLPH, IFNGR1,
VPS13C, NIPAL3, NAA20, COMMD1, KLHL29, NLGN3, FBL, CREM, HS6ST1, NLRC5, GJD3, NUAK2, ASMTL, LTBP4, RAD1

Decreased expression (85):
TEX46, SIAH3, MUSTN1, H3-7, PRSS53, KCNJ11, LRRC61, SULT6B1, PRSS21, GNLY, BMX, HRG, GFAP, GALP, PPP1R3A, CXCL2, CD8A, COX6A2, SQOR, RTL5, TPPP3, NMBR, ASGR2, C10orf105, KLK6,
PRR4, PCDHA7, GREP1, FAM43B, MPST, SYBU, L3HYPDH, PIK3CD, DNPEP, ZFP62, FANCC, RAD50, ZNF843, TMEM97, SDHB, NIPA1, PDSS1, SDF2, UBQLN4, BRINP3, ACTMAP, CSPG4, C2orf80, EGFLAM, LCP2,
ZBTB35, EZR, GPS2, NPM1, LGMN, COX7A1, MTPAP, P4HA2, LSMEM2, PCDHA11, MRPS11, ARHGDIG, BAZ1A, DES, ARHGAP17, ALKBH1, TRMT13, ZNF764, PAF1, DHX9, RRAGB, NUDT16L1, ARHGAP25, RMP64, RPS24,
PLA2G3, SZT2, ANKDD1B, ANKRD34B, DAB2IP, RHD, ZNF165, ARHGAP8, GOLGA2, TNFAIP8L2-SCNM1

Set: TST
thiosulfate sulfurtransferase (rhodanese). This is one of two neighboring genes encoding similar proteins that each contain two rhodanese domains. The encoded protein is localized to the mitochondria and catalyzes the conversion of thiosulfate and cyanide to thiocyanate and sulfite. In addition, the protein interacts with 5S ribosomal RNA and facilitates its import into the mitochondria. Alternative splicing results in multiple transcript variants. [provided by RefSeq, Jul 2012] (NCBI Entrez Gene Database, 7263)
